# Artesunate

Organism: Homo sapiens
Source: Enrichr library LINCS L1000 Chem Pert Consensus Sigs
Set type: genes differentially expressed after treatment with a drug or compound
Resource: https://maayanlab.cloud/sigcom-lincs/#/Download

Up-regulated or higher (238):
STOM, PDE1A, JAM2, TMEM47, SLC7A5, ATP11B, ACTC1, XYLT1, CHMP2B, CEMIP, DKK1, BMP6, ADH1C, NES, IFRD2, MEX3C, SEL1L3, RAB23, AKR1C3, FXYD5, MOCOS, SET, TM6SF1, ANXA1, GLTP,
PDE4B, SLC7A11, PDGFA, GOLT1B, TFF1, KRT13, ALDH1A1, CNIH1, PLEKHF2, CXCL12, ANXA3, IFITM1, PRNP, DDX21, AKR1C2, PTGIS, KCMF1, AGTR1, DIAPH2, GPX2, IFITM2, AHR, TCEA1, LYRM1, HMGCS2,
CHAC1, CCK, TGFBR2, PDP1, THAP10, SALL1, SIAH2, PYCR1, IFITM3, AGA, ZFAND1, CCDC59, CSTA, ACE2, AOC1, PMAIP1, EIF4EBP1, SPATS2L, NR1D2, S100P, SLC3A2, SERPINB1, OLFM4, PTBP3, ATP8A1,
PHLDA1, DEFA6, CREB3L1, FDX1, SLC7A1, LGALS1, DUOX2, DOK5, SGPP1, RCN1, GFPT1, CAPG, PBLD, GRB14, EXOSC8, PLAC8, PSAT1, PPP3CA, TMOD3, EREG, DYRK4, ATF1, TXN, CFH, TMEM267,
CEBPG, APOD, ADGRG6, REEP5, ALDH1A3, CALB1, F3, ECPAS, POLR2I, R3HDM2, CD58, SPRR3, RAD23B, KRT6B, PRR16, SLC39A8, CBS, S100A2, ZYX, VSNL1, TPBG, CXCL2, MICALL1, EIF2S2, RGCC,
INHBE, DMAC2L, CCDC90B, ADIRF, RSL24D1, AREG, NBN, RIPK2, ALDH3A1, KRT6A, IL1A, SSBP1, PLSCR1, FEZ1, RMDN1, TRIB3, ATF3, AP2B1, PTPRD, MAB21L2, ASS1, COMMD10, SHMT2, CSGALNACT1, CDC20,
GATM, ADK, IL1R1, DDIT3, DHRS3, XPOT, PDCD4, AZIN1, EMCN, NT5E, MTHFD2, HOMER1, OLFML2A, TMEM268, MAMLD1, KYNU, TLK1, IGFBP1, KCNJ15, HIGD1A, TSPAN31, HERPUD1, GOT1, TSC22D3, PSPH,
TMEM38B, EBAG9, CAV2, CYCS, TF, ADO, ARL4A, CA2, STMN2, GYPC, FHL1, GSTA1, CASP4, LAMP3, CTH, DDIT4, IGFBP4, AIMP2, GPR183, CDK17, ZHX2, LMO4, UPP1, SH3YL1, MYO1B,
RAB5A, MDFIC, ASNS, RGS5, ELN, SLCO1B3, SLC38A2, THBD, GAP43, ATF4, RNF139, WDR41, MET, PRPF4, PNO1, SORBS2, ALCAM, FKBP10, PCDH8, PEX2, LCN2, PHGDH, S100A10, SLC1A5, PPP2R5E,
XBP1, STEAP1, LYPLA1, ITGA6, ELL2, AKR1B10, COQ2, PCK2, STC2, CDC25B, NUDT4, EGFR, CAMK2N1

Down-regulated or lower (246):
PLA2G15, PBXIP1, TRAPPC3, PRKAR2B, LEF1, ISLR, CX3CR1, ATG4B, ERBB4, SCGB2A1, CIAO3, PCNA, HMGCR, ARAP1, ABCA7, FOXO1, CDK5RAP3, MTUS1, CD163, MFSD12, PLA2G4A, SIRT7, SPR, TBX3, EXPH5,
NASP, PRAME, ALOX5, INSIG1, SULT1C2, CYBC1, MAGEA3, CST6, JMJD6, CHI3L1, FGG, SMYD3, MCM10, INPPL1, PLCXD1, GNA11, FGL2, LIMCH1, ARNT2, BEX1, ENO2, NFE2, GEM, CDK19, MYLK,
PARD3, S100A9, MAGEA6, PILRB, STAB1, FASN, FCGR3B, CD9, MMP9, JUP, P4HB, LYST, LGALS2, BST2, ABHD3, POU2AF1, STUB1, KCTD12, SLC26A2, HSP90AA1, LTF, MAGEA12, AP1G2, TSC2, SLC6A8,
ABHD17A, RBCK1, SLC2A6, SLC46A3, PSAP, DHCR24, CCNE1, ZNF395, COL4A5, LGALS3BP, SCGB1D2, PLOD1, DHRS11, ACLY, TMEM45A, ZSWIM8, CXCL14, PFKM, POLR3K, TPSAB1, SP110, LUC7L, BCAP31, ACACA, CSRP2,
SLC25A1, COL7A1, CDC42EP4, PSMD2, DNAJA1, LOXL2, IFNAR1, SERPINA1, BAG3, SCGB2A2, TPP1, TSPAN13, FEN1, NXF1, SNRNP70, PEG10, HOXB2, ACADVL, STIP1, PGGHG, ZNF91, COL6A1, TM7SF2, NVL, MCM6,
RSRP1, AHSA1, TPSB2, LDOC1, HEPH, CXCL13, TCIRG1, DCT, ANGPTL4, CLEC16A, CD14, ATP6V0E2, NUP85, HLA-DQA1, HOXB6, PAX5, S100A8, PNPLA2, RPS6KA5, PLOD2, HSPA1A, FOXO4, CADM1, DSP, SPP1,
KCTD5, MICALL2, GABRE, NSFL1C, DNAJB2, GSDMB, VAMP1, CCNL2, CLIC5, SLC27A3, ZNF692, TUBB2B, CTSA, HK2, TRIB2, SCPEP1, GJA1, TMEM97, TMEM158, EMILIN1, NME3, SPARC, RIPK4, RAD9A, HSPH1,
EXOC7, ALDOC, KRT17, SAFB2, MMP11, CBX1, PACSIN2, ZDHHC11, HSPA8, HMG20B, TK1, MEST, CSF2RB, PMP22, MCM3, ENAH, IP6K2, NARF, MLEC, ZNF117, LSS, CD320, ADM, RHOB, MAF,
LMO3, FADS2, MAGEA1, AZGP1, SNRNP25, DNM1, SDC3, LTB, COL6A2, CGA, PFKFB3, SERPING1, GLA, PLIN2, TNFRSF25, TENT5A, PFKP, FASTKD5, LPIN1, KIF5B, HMOX1, CYFIP2, COCH, HMGCS1, DROSHA,
SDF2L1, MKNK1, MAFB, PNN, HSPA6, HK1, COQ8A, RPA1, DHCR7, FN1, NDRG1, IDI1, AKAP8L, PRP4K, TUBA4A, EXT1, DNAJB1, PI4KA, MAPK8IP3, WSB1, DNAJA3
